Organism: Homo sapiens
Source: Enrichr library LINCS L1000 Chem Pert
Set type: genes differentially expressed after treatment with a drug or compound
Resource: https://clue.io/

Up-regulated or higher (90):
- HSP90B1 (heat shock protein 90 beta family member 1)
- PRB1 (proline rich protein BstNI subfamily 1)
- SLC3A2 (solute carrier family 3 member 2)
- MKNK1 (MAPK interacting serine/threonine kinase 1)
- PSMC6 (proteasome 26S subunit, ATPase 6)
- GADD45A (growth arrest and DNA damage inducible alpha)
- ZC3H7B (zinc finger CCCH-type containing 7B)
- GPLD1 (glycosylphosphatidylinositol specific phospholipase D1)
- SSTR3 (somatostatin receptor 3)
- MYDGF (myeloid derived growth factor)
- IGHM (immunoglobulin heavy constant mu)
- NQO2 (N-ribosyldihydronicotinamide:quinone dehydrogenase 2)
- ENSA (endosulfine alpha)
- SQLE (squalene epoxidase)
- STIMATE (STIM activating enhancer)
- CCL25 (C-C motif chemokine ligand 25)
- CTBP2 (C-terminal binding protein 2)
- MELK (maternal embryonic leucine zipper kinase)
- PPIL2 (peptidylprolyl isomerase like 2)
- GDI2 (GDP dissociation inhibitor 2)
- CRTAP (cartilage associated protein)
- MNAT1 (MNAT1 component of CDK activating kinase)
- GPR31 (G protein-coupled receptor 31)
- AK2 (adenylate kinase 2)
- VEGFA (vascular endothelial growth factor A)
- JUN (Jun proto-oncogene, AP-1 transcription factor subunit)
- GNG12 (G protein subunit gamma 12)
- DHRS2 (dehydrogenase/reductase 2)
- PRX (periaxin)
- SNAPC3 (small nuclear RNA activating complex polypeptide 3)
- SLC38A7 (solute carrier family 38 member 7)
- ASIC2 (acid sensing ion channel subunit 2)
- SPPL2B (signal peptide peptidase like 2B)
- ARHGEF6 (Rac/Cdc42 guanine nucleotide exchange factor 6)
- ARHGAP28 (Rho GTPase activating protein 28)
- CLCNKB (chloride voltage-gated channel Kb)
- ZWINT (ZW10 interacting kinetochore protein)
- BSPRY (B-box and SPRY domain containing)
- POLR3F (RNA polymerase III subunit F)
- IGF2R (insulin like growth factor 2 receptor)
- RPA2 (replication protein A2)
- CASP10 (caspase 10)
- CYP1A1 (cytochrome P450 family 1 subfamily A member 1)
- CHST5 (carbohydrate sulfotransferase 5)
- DUSP26 (dual specificity phosphatase 26)
- ATP2C1 (ATPase secretory pathway Ca2+ transporting 1)
- HSPH1 (heat shock protein family H (Hsp110) member 1)
- ZNF132 (zinc finger protein 132)
- RITA1 (RBPJ interacting and tubulin associated 1)
- HHEX (hematopoietically expressed homeobox)
- EPN2 (epsin 2)
- DICER1 (dicer 1, ribonuclease III)
- IKBKE (inhibitor of nuclear factor kappa B kinase subunit epsilon)
- ZNF586 (zinc finger protein 586)
- CNTN1 (contactin 1)
- ATP11B (ATPase phospholipid transporting 11B (putative))
- NREP (neuronal regeneration related protein)
- CFAP410 (cilia and flagella associated protein 410)
- MROH9 (maestro heat like repeat family member 9)
- RFX1 (regulatory factor X1)
- CZIB (CXXC motif containing zinc binding protein)
- RPL31 (ribosomal protein L31)
- OSER1 (oxidative stress responsive serine rich 1)
- AGPAT5 (1-acylglycerol-3-phosphate O-acyltransferase 5)
- RAP2A (RAP2A, member of RAS oncogene family)
- FSCN1 (fascin actin-bundling protein 1)
- CAPRIN2 (caprin family member 2)
- SOD2 (superoxide dismutase 2)
- CLN5 (CLN5 lysosomal BMP synthase)
- RETREG2 (reticulophagy regulator family member 2)
- REG1CP (regenerating family member 1 gamma, pseudogene)
- PODXL (podocalyxin like)
- SIRT3 (sirtuin 3)
- FBXO11 (F-box protein 11)
- EPAS1 (endothelial PAS domain protein 1)
- CTRB2 (chymotrypsinogen B2)
- FRS3 (fibroblast growth factor receptor substrate 3)
- DTX3 (deltex E3 ubiquitin ligase 3)
- GID8 (GID complex subunit 8 homolog)
- HBEGF (heparin binding EGF like growth factor)
- LOXL1 (lysyl oxidase like 1)
- SPINK2 (serine peptidase inhibitor Kazal type 2)
- DPM2 (dolichyl-phosphate mannosyltransferase subunit 2, regulatory)
- EIF2D (eukaryotic translation initiation factor 2D)
- COL8A1 (collagen type VIII alpha 1 chain)
- COPS7A (COP9 signalosome subunit 7A)
- ATP2B4 (ATPase plasma membrane Ca2+ transporting 4)
- PRKAG2 (protein kinase AMP-activated non-catalytic subunit gamma 2)
- MAPKAPK5-AS1 (MAPKAPK5 antisense RNA 1)
- FASTKD1 (FASTK mitochondrial RNA regulator 1)

Down-regulated or lower (39):
- ADA (adenosine deaminase)
- ADCY9 (adenylate cyclase 9)
- ALDH18A1 (aldehyde dehydrogenase 18 family member A1)
- ALDH9A1 (aldehyde dehydrogenase 9 family member A1)
- ALDOA (aldolase, fructose-bisphosphate A)
- ALOX5AP (arachidonate 5-lipoxygenase activating protein)
- AMDHD2 (amidohydrolase domain containing 2)
- ANK1 (ankyrin 1)
- ARID5B (AT-rich interaction domain 5B)
- ATP6V0A1 (ATPase H+ transporting V0 subunit a1)
- BCKDHB (branched chain keto acid dehydrogenase E1 subunit beta)
- BID (BH3 interacting domain death agonist)
- CADM4 (cell adhesion molecule 4)
- CARMIL1 (capping protein regulator and myosin 1 linker 1)
- CCHCR1 (coiled-coil alpha-helical rod protein 1)
- CCNB2 (cyclin B2)
- CDK5RAP3 (CDK5 regulatory subunit associated protein 3)
- CLEC1B (C-type lectin domain family 1 member B)
- COPS7B (COP9 signalosome subunit 7B)
- DAG1 (dystroglycan 1)
- DENR (density regulated re-initiation and release factor)
- DYRK2 (dual specificity tyrosine phosphorylation regulated kinase 2)
- EPS8L2 (EPS8 signaling adaptor L2)
- GPR65 (G protein-coupled receptor 65)
- GRB10 (growth factor receptor bound protein 10)
- HIP1R (huntingtin interacting protein 1 related)
- IFT122 (intraflagellar transport 122)
- IPO7 (importin 7)
- KAZALD1 (Kazal type serine peptidase inhibitor domain 1)
- KRT31 (keratin 31)
- LAMB4 (laminin subunit beta 4)
- LMX1B (LIM homeobox transcription factor 1 beta)
- PAFAH1B3 (platelet activating factor acetylhydrolase 1b catalytic subunit 3)
- PPP6R1 (protein phosphatase 6 regulatory subunit 1)
- PROS1 (protein S)
- SGCB (sarcoglycan beta)
- SYK (spleen associated tyrosine kinase)
- XBP1 (X-box binding protein 1)
- ZNF768 (zinc finger protein 768)

Gene set: CPC006 A549 6H-geldanamycin-10.0
